# FOXD1 (DataSet_03_085)

Organism: Homo sapiens
Source: KnockTF
Method: differential expression after knockdown or knockout of a transcription factor or cofactor; direction is not given

Most changed genes, in the source's order (500):
FOXD1, CNN2, CDC20, TOP2A, G3BP2, PRC1, SYT11, CLDN12, CEP55, KIF20A, UBE2C, ARL6IP1, LEPROTL1, MAN2A1, SEMA3B, ELOVL4, CCNB2, SLC2A3, PBK, AGO2, GINS2, SERP1, KIFC1, BTG2, CKAP2L,
PAQR3, ASPM, PRKAA1, SACK1D, NUSAP1, CCNA2, FABP3, GPR180, WSB2, DLGAP5, SLC11A2, AURKB, TTK, HMGCS1, MT1X, PTTG3P, CDCA5, ANLN, NCAPG, DCP1A, DCP2, CDKN3, INTS9, TRIP13, CCL2,
WDR54, GXYLT1, CPA4, LRP8, TMEM106B, RNF144B, TPX2, AURKA, HJURP, SPC24, SIPA1L2, PLA2G3, BNIP3L, CRIP2, AASDHPPT, TMEFF2, GPR162, BUB1, PTTG1, MT1E, MT1M, GALNT16, PANX2, TCFL5, BIRC5,
CDCA8, GDF5, MAMDC2, DUSP3, OIP5, TACC3, TMEM170B, XYLT2, ASF1B, SLC4A7, CENPF, CEND1, CTXN1, SAR1A, NTAQ1, MTMR9, H2AC6, IER3IP1, RRM2, MFSD6, ELOVL5, LBH, CDCA3, CLIP4, MT1A,
CENPA, SESN2, KIF20B, NAP1L1, MCM5, SDC1, FEN1, FAIM2, MELK, GOPC, HIF1A, PTX3, GMFB, CENPM, CMBL, APOD, CPT1C, ATP6V0E2, DEK, KLHL28, TUBB3, SERPINB7, KIF11, VWCE, HSPB3,
PIDD1, IL7R, KCNJ2, VAT1L, HPRT1, PGM2L1, SCG5, CEL, RACGAP1, KIF2C, CABLES1, TTYH3, QPCT, QPRT, SPP1, NFIC, NYNRIN, RCAN1, RAD51AP1, GIPC1, E2F2, VTA1, WDR82, RNF112, MLLT11,
SLC25A13, CFL1, PRR11, LOC338758, THUMPD1, IFIT1, UBL3, PURA, BARD1, KIF4A, CDC23, TMX3, AMMECR1, UBE2V2, PRRT3, LRCH2, PLEKHB2, TTLL7, SLC39A10, UBE2T, MT2A, PLK4, RNPEP, TMEM47, EAF1,
TSPYL5, RGMA, UHRF1, PPL, PJA2, TCEAL7, ACTR3, TROAP, RHEB, IL20RB, MOB3A, ADPRS, INPP5D, ADGRG1, WNT5B, CKS1B, PPARG, TFAM, MAD2L1, GMNN, TSPYL1, RBBP7, MEG3, ADRA1B, IFIT2,
MMD, ACVR2A, IMPA1, TNFRSF10B, NCLN, BRSK1, LYSMD2, RHOB, DDIT4, FOSL1, TUBB2B, SPATA18, KIF14, MAP1LC3B, ROR1, CBLB, UBE2Q2, SLC36A1, TMEM209, DYNLT2B, ECT2, TTF2, CDC50A, RGS4, KATNAL1,
ZNF264, SACS, E2F7, STK39, SLC52A1, FN1, NES, TBC1D9, TUBA4A, WDTC1, RBMS1, SEC24D, CCNG1, DTL, CDC42EP4, TK1, STRADB, CHORDC1, NUPR1, DPY19L1, TRIM5, NCAPG2, PABIR2, CDV3, NME7,
SDF2L1, CPB1, RNF138, LOC100190986, BLOC1S2, MTHFD2, MT1G, PRKAR2A, CYP2U1, PPAT, MT1F, GFOD1, TRAK2, LOC404266, PTGER1, TIMELESS, TXNDC9, TNPO1, AARS1, AMMECR1L, ABCC4, TXNIP, MCM4, RFX7, MPP4,
H2BC5, SLC22A4, CIAPIN1, MASP1, EFCAB14, IGFBP5, ZBTB20, PIK3R1, IGFBP7, MBNL1, HSPA5, ZFHX3, IRX3, STAMBP, FHOD3, DONSON, CDKN2D, STK10, COL7A1, TPD52L2, ARF1, RAB36, AMOT, PNMA1, COX7A2L,
MCUB, SFT2D3, PHLDA3, MED24, MCM7, SP1, CDCA2, RAB33A, ZNF697, HOXB2, SCHIP1, LMNB1, STMN1, NETO2, ADH1A, SEC11C, SAP30, SERP2, RAB38, RGS20, TOX, KCTD18, CHAF1B, SSH3, PLAC8,
TSPAN13, PRSS12, ENO2, PIP4K2C, PXDN, NEMP1, MMAB, DDB1, CEMIP, ARAP3, CRTC1, SCRG1, FZD6, GNB4, TRIM46, LZIC, GAL3ST4, MRPL28, DNAJC9, AMY1B, REEP2, SLBP, CCNF, GPX1, AFF4,
POSTN, AARS2, HES4, CKS2, UBE2E1, PRR7, MYLK, TDG, FHL2, SAT1, NFYC, MCM3, SUMF2, SEC24A, MAMLD1, OMD, SKP1, MAPKAP1, FBXO22, ACSS1, CAND1, DYNC2H1, CANT1, PGM2, IFIT3,
PLTP, GATAD2A, KPNA5, EPHA2, LOC100126784, ANKRD34A, SNX4, SAMD14, ASF1A, HEG1, CDT1, KRT34, KRT19, PSMC3, GDF15, ANTXR1, ZNF408, CLLU1-AS1, ISOC1, TOM1L1, CCDC74B, USP38, NMRAL2P, EEIG1, UBE3B,
GHR, RFC4, TMSB15A, TSLIG3A, CBR3, PARD6G, ANKRD46, INSIG1, ALG5, CCNB1, ARL6IP6, SNORD35A, MRPL15, TRIAP1, HSPA2, ST13, RP9P, ABHD17C, GPC6, APOBEC3C, SEMA3C, RBM3, TUBB7P, EIF4EBP2, FLJ42627,
GLYATL2, PRIM1, MIR330, GLRB, SCNN1D, NIBAN1, FNDC3A, AKR1B10, DLAT, SOCS6, AKT2, TSKU, CPSF1, HMGA1, DBNDD2, SNX22, SNHG8, FSD1, AKR1D1, GBP1, ME2, FADS1, AP2B1, TNFRSF11B, IL10,
OPLAH, STK40, ACSL4, NEIL2, DIXDC1, COL27A1, IDI1, HACD1, MYO9A, DUSP5, RHBDF2, ZDHHC13, LIN7C, RBM7, CDC7, FGF2, CD2AP, ARHGAP45, CENPK, PPP2R3C, TRPC1, ZSWIM4, FANCI, HAT1, TRIM22,
EHD2, SERINC2, CCDC74A, ITGA8, SKP2, PTMA, MIR939, EXTL2, PACC1, GPAT3, ZNF593, CDKN2B, KIFAP3, COX19, MTDH, GMCL1, ANP32D, RC3H2, SPSB3, MTMR6, CRIP1, RNF44, FAS, ARNT2, SLC38A6
